Organism: Homo sapiens
Source: Enrichr library LINCS L1000 Chem Pert
Set type: genes differentially expressed after treatment with a drug or compound
Resource: https://clue.io/

Up-regulated or higher (55):
ABCA6 AKAP13 ALDH7A1 ANGPT2 AP1S1 APMAP ARFGAP1 ARL4C ATF1 AURKA BCKDHB CANX CARMIL1 CCL18 CDC14B CLCA2 CRTC3 CRY2 CRYGA CRYGB CRYGC DPF2 DTL EIF1AX ELK4
ENPP1 FGA FOXI1 GYS1 H2BC8 HLA-DRA IDUA IGHM ITGB3 ITSN1 LOX MAPRE3 MIF MISP MMP1 NIPSNAP1 NPBWR2 NR2F6 PMP22 PMPCA PNLIPRP2 PTMA RAC2 RARB RECK
SHC1 ST3GAL6 TBC1D1 TMEM230 WASHC3

Down-regulated or lower (14):
EDNRB, TRAPPC3, ERBB3, APLP2, EXO5, HTR3A, PTPRK, BMP7, ANKRD10, IGFBP1, CSH1, CUL4A, RASA1, PPP2R5D

Gene list: CPC019 A375 6H-BRD-K60067222-10.0
